# Prednisone-68 mg/kg in CMC-Rat-Kidney-5d

Organism: Rattus norvegicus
Source: Enrichr library DrugMatrix
Set type: genes differentially expressed in rat or human cells and tissues after a compound
Resource: https://ntp.niehs.nih.gov/drugmatrix/

Up-regulated or higher (295):
Rpl10, Tsc22d1, Snrpa, Gstm1, Gsta3, Gars1, Ndfip1, Gucy1b2, Sdhb, Apoe, Cox14, Osgin1, Decr1, Oxa1l, Fam107b, Tnfrsf12a, Tagln2, Cubn, Etnk1, Bdh2, Grn, Jagn1, Acsl4, Ankrd37, Lyplal1, Uhrf2,
Mrpl17, Bhlhe41, Mob4, Mpst, Ntmt1, Slc25a33, Bloc1s2, Ptcd3, Atp6v1c1, St3gal5, Snx5, Rps3a, Ube2j2, Myo9b, Ncbp1, Sar1b, Ugdh, Trap1, Eif5, Raly, Ldhb, Gp2, Mrpl30, Emc3, Acsm2,
Cdc42, Tff3, Rps17, Coq3, Cldn3, H1f0, Eif3g, Mmp11, Dnajb9, Gstp1, Palm2akap2, Cib1, Fzd5, C18h18orf32, Sat2, Ndufb11, Pacc1, Coprs, Plpp3, Cxcl10, Dpp4, Odc1, Rpsa, Bsg, Slc3a2,
Psmd6, Atf3, Hemk1, Uso1, Arpc1a, Stat3, Rps8, Laptm4b, Slc7a7, Srsf5, Lrp2, Nr1d2, Tmem14c, Tmem51, Cryab, Eef1b2, Hmga2, Vapb, Rin2, Bri3, Tgm2, Gyg1, Eif2s1, Glyatl2, Nedd8,
Slc7a9, Thnsl2, Rbis, Nlgn2, Tbca, Rnls, Trir, Cops9, Swi5, Etf1, Mrpl41, Exosc4, Sert1, Pdk2, Glb1, Nap1l4, Psmb3, Adh1c, C1h11orf58, Ctsl, Uxt, Rpp14, Cnn3, Nme3, Sars1,
Adipor2, Higd1a, Mrpl16, Plac8, Hadh, Rps20, Usp2, Alad, Armc10, Comt, Cpt1a, Lmbrd1, Rab29, Rpl23, Lamp1, Fcf1, Kmt5a, Dpp7, Glod5, Dhrs1, Tubb4b, Rps11, Oplah, Cdv3l1, Herpud1,
Nr1h4, Cmbl, Tmem11, Pyroxd2, Sart3, Atp5mc3, Cyp4a8, Ing4, Nudt16l1, Plat, Ndel1, Ifrd2, RGD1564906, Prpsap2, LOC302085, Per1, Vdr, Dst, Mrps33, Folr1, Hexa, Nat8f3, Mtmr11, Plpp2, Adora3,
Epb41l5, Nop53, Vkorc1, Nsmaf, Rps10, Ethe1, Crem, Trim27, Ctsf, Pts, Tagln, Calml4, Glyr1, Park7, Rhoc, Klk1b3, Hprt1, Rack1, Abhd17c, Pgcka1, Fkbp5, Galnt2, Plpbp, Gsta2, Hspbap1,
Calm3, Proc, Zbtb7a, Dohh, Ttc1, Ggh, Acox1, Rheb, Grhpr, Slc2a5, Uap1l1, Slc7a12, Ltv1, Sod1, Atp6v0e2, Use1, Cd63, Acss2, Ptpn11, Exosc5, Mrps16, Fth1, Fbxo9, Tns1, Cstb,
Tst, Khk, Abcb6, Cltrn, Ube2b, Npc2, Ednrb, Mrpl54, Ptgds, Dusp7, Cxxc5, Uty, Cox5a, Gnpnat1, Tmem252, Slc6a8, Dmgdh, Bud31, G3bp2, Cops4, Cog2, Cisd1, Slc22a1, Pxmp4, Mtarc2,
Prdx1, Fmo1, Fam76a, Banf1, Ddi2, Gda, Ltap1, Acaa1b, Agxt2, Smad5, Psma6, Ephx2, Ezr, Rps6, Ivns1abp, Spp2, Mrps12, Erlin1, HIST1H4B, Csde1, Slc25a30, Mgst1, Pecr, Atp5po, Ndufb5,
Alkbh3, Psmd4, Fcgrt, Ppp1ca, Bcas2, Gpc1, Ibsp, Psmb7, Dnpep, Pdia3, Hspa8, Ripk4, Arid2, Calb1, Rbbp7, RGD1563521, Cideb, Rpl32, Krt7

Down-regulated or lower (305):
Slc22a18, Gc, LOC100910973, Dnaaf9, Podxl, Pcca, Nptxr, Smpd1, Lypla1, Ctbp1, Cyb5a, Tsen34, Canx, Slc22a12, Hnrnpk, Rps19, Lgalsl, Snn, Hnrnpm, Acadl, Cryz, Upb1, Septin4, Btg2, S100a4,
Sypl1, Bmal1, Anxa1, Btbd1, Sparcl1, Zfp36l2, Dus1l, Rbbp6, Ermp1, Aldh3a2, Slc19a1, Sult1a1, Calm2, Stmp1, Rbp1, Tcp1, Rpl29, Id2, Nit2, Nme2, Ppp1r1a, Tubb5, Col4a1, Acsl3, Sdhd,
Ca3, Nedd4, Galnt11, Ip6k1, Tspan3, Spp1, Prodh2, Gclc, Mcrip2, Akr7a3, Cand1, Stard7, Rtl8a, Ankrd13c, Ndrg1, Samm50, Pgam1, Id3, Kdelr1, Capg, Fbxw11, Ccl6, Bckdhb, Atp5f1c, Atp5mc2,
Hipk1, Cfl1, Anp32e, Bpnt1, Fxyd2, Sptbn1, Serp1, Snx3, Sgta, Zfp36l1, Pitpnb, Cmpk1, Aifm1, Uqcrc2, Rhoa, Cnot8, Hadhb, Akr1b1, Vdac3, Trappc2, Nisch, Tpm4, Sparc, Shmt2, Abhd14a,
Slc38a2, Nek7, Aadat, Isyna1, Atp5f1a, Aldh6a1, Irf2bpl, Tmbim6, Son, Micos10, Dao, Pnp, Ddit4l, Acy1, Prc1, Cpd, Defb1, Col6a3, Ppfibp1, Nnt, Mdh2, C13h1orf116, Zeb1, Snw1, Umod,
Mavs, Wbp2, Selenof, Bmp4, Taldo1, Acadvl, Inhbe, Ubqln1, Mal2, Gldc, Cycs, Sostdc1, Anxa5, Nrep, Cidea, Fam111a, Mesd, Ppp2cb, Retreg1, Ogt, RT1-Da, Dlat, Map4k3, Slc31a2, Pah,
Eln, Tnc, Atp5pb, Clp1, Anpep, Tyrobp, Vegfa, Clpx, Tacr1, Igfbp5, Gpx3, Ephx1, Kctd6, Slc4a4, Txn1, Ucp1, Tmcc2, Slc9a3, Coa5, Mpc1, Kank1, Sorbs1, Lyz2, Msrb1, Uqcrh,
Clec4a3, Marcks, Srsf11, Slc12a7, Gstt3, Tmlhe, Atp5f1d, Tmed2, Slco1a1, Fhl2, Mrpl9, Slc6a12, Txnip, Cxcl12, Pmpca, Slc22a2, Pccb, Rap1gap, Rufy1, Ltbp4, Slc16a1, LOC685548, Acadm, Ccdc47, Dhtkd1,
Nit1, C17h6orf62-ps1, Spon1, Pck1, Gabarap, Fbln5, Man1c1, Pgrmc1, Rmnd5a, Etfb, G6pc1, Rps15, Fads1, Myh9, Slc37a4, Eif4g2, Abhd14b, Acyp1, Lamp2, Msmo1, Cav1, Xylb, Fabp4, Epcam, Cp,
Stk38, Plaa, Cela1, Amfr, Rpl6, Furin, Echdc1, Hspa5, Aspa, Slc45a3, Ivd, Nid2, Ppp2ca, Cd74, C1qbp, Prr13, G0s2, Slc25a10, Mrfap1, Lrpap1, Thada, Nudt4, Phb2, Chpt1, Ybx1,
S100a1, Hrg, Pfdn5, Uck1, Immt, Col4a5, Tmpo, Pgk1, Ipmk, Guk1, Ndufb8, Pabir1, Rab4b, Arf5, Capn15, Col18a1, Kiaa1191, Clcnka, Rpl12, Cpeb4, Pcolce, Notch2, Ccn2, Tm9sf2, Kat2b,
Cavin3, Slc6a18, UGT1A6, Macroh2a1, Ndufa5, Dcn, Rnf5, Bkgd, Echs1, Nr2f2, Anp32a, Prelid1, Selenop, Atp1b1, Zmynd8, Tsc22d3, Prph, Zfp36, Sephs2, RGD1561181, Gdi2, Sdcbp, Mpp1, Egf, Ddc,
Vim, Sec11a, Haao, Ahcy, Ndufb10
